Organism: Homo sapiens
Source: Enrichr library Proteomics Drug Atlas 2023
Set type: proteins whose abundance changes after treatment with a compound
Resource: https://www.nature.com/articles/s41587-022-01539-0

Up-regulated or higher (143):
- PIGW (phosphatidylinositol glycan anchor biosynthesis class W)
- LIX1L (limb and CNS expressed 1 like)
- ZNF664 (zinc finger protein 664)
- ZNF526 (zinc finger protein 526)
- SATB2 (SATB homeobox 2)
- TK2 (thymidine kinase 2)
- SELENBP1 (selenium binding protein 1)
- ZNF652 (zinc finger protein 652)
- CCDC110 (coiled-coil domain containing 110)
- PRR36 (proline rich 36)
- BPTF (bromodomain PHD finger transcription factor)
- TULP3 (TUB like protein 3)
- GPR161 (G protein-coupled receptor 161)
- SLC25A37 (solute carrier family 25 member 37)
- RIOX1 (ribosomal oxygenase 1)
- NGFR (nerve growth factor receptor)
- PIP (prolactin induced protein)
- GMCL1 (germ cell-less 1, spermatogenesis associated)
- FAM120C (family with sequence similarity 120 member C)
- STOML1 (stomatin like 1)
- KIAA0753 (KIAA0753)
- DKK1 (dickkopf Wnt signaling pathway inhibitor 1)
- KDELR3 (KDEL endoplasmic reticulum protein retention receptor 3)
- CCAR2 (cell cycle and apoptosis regulator 2)
- INTU (inturned planar cell polarity protein)
- PON3 (paraoxonase 3)
- JDP2 (Jun dimerization protein 2)
- FLNA (filamin A)
- TIGD2 (tigger transposable element derived 2)
- E4F1 (E4F transcription factor 1)
- BHLHA15 (basic helix-loop-helix family member a15)
- MROH6 (maestro heat like repeat family member 6)
- ARHGEF4 (Rho guanine nucleotide exchange factor 4)
- KIF26A (kinesin family member 26A)
- RPP21 (ribonuclease P subunit p21)
- PARPBP (PARP1 binding protein)
- SARAF (store-operated calcium entry associated regulatory factor)
- ADIPOR1 (adiponectin receptor 1)
- DDX46 (DEAD-box helicase 46)
- CDK18 (cyclin dependent kinase 18)
- SAXO6 (stabilizer of axonemal microtubules 6)
- RAB37 (RAB37, member RAS oncogene family)
- MTR (5-methyltetrahydrofolate-homocysteine methyltransferase)
- ZNF275 (zinc finger protein 275)
- HERC6 (HECT and RLD domain containing E3 ubiquitin protein ligase family member 6)
- KLHL21 (kelch like family member 21)
- HAPLN3 (hyaluronan and proteoglycan link protein 3)
- CNTLN (centlein)
- TNFRSF21 (TNF receptor superfamily member 21)
- KDM6B (lysine demethylase 6B)
- EMC10 (ER membrane protein complex subunit 10)
- VWA1 (von Willebrand factor A domain containing 1)
- SHPRH (SNF2 histone linker PHD RING helicase)
- ZNF768 (zinc finger protein 768)
- EXT1 (exostosin glycosyltransferase 1)
- MITD1 (microtubule interacting and trafficking domain containing 1)
- ABHD17C (abhydrolase domain containing 17C, depalmitoylase)
- CFD (complement factor D)
- OPA3 (outer mitochondrial membrane lipid metabolism regulator OPA3)
- ANO8 (anoctamin 8)
- TLE2 (TLE family member 2, transcriptional corepressor)
- NHSL1 (NHS like 1)
- ADAP2 (ArfGAP with dual PH domains 2)
- BCOR (BCL6 corepressor)
- CLDN3 (claudin 3)
- ELF4 (E74 like ETS transcription factor 4)
- BCL2L12 (BCL2 like 12)
- N4BP2L2 (NEDD4 binding protein 2 like 2)
- ZNF551 (zinc finger protein 551)
- DNAH8 (dynein axonemal heavy chain 8)
- NPHP1 (nephrocystin 1)
- ZC3H10 (zinc finger CCCH-type containing 10)
- E2F2 (E2F transcription factor 2)
- NFE2L1 (NFE2 like bZIP transcription factor 1)
- ATP5F1D (ATP synthase F1 subunit delta)
- ZNF564 (zinc finger protein 564)
- TMC6 (transmembrane channel like 6)
- NR4A1 (nuclear receptor subfamily 4 group A member 1)
- ABHD18 (abhydrolase domain containing 18)
- TPPP (tubulin polymerization promoting protein)
- ENPP5 (ectonucleotide pyrophosphatase/phosphodiesterase family member 5)
- TMEM184B (transmembrane protein 184B)
- INAVA (innate immunity activator)
- TSC22D2 (TSC22 domain family member 2)
- SPRED2 (sprouty related EVH1 domain containing 2)
- RETSAT (retinol saturase)
- ZNF385B (zinc finger protein 385B)
- SEC24D (SEC24 homolog D, COPII component)
- KCTD21 (potassium channel tetramerization domain containing 21)
- KLHL29 (kelch like family member 29)
- ETNK2 (ethanolamine kinase 2)
- ZNF394 (zinc finger protein 394)
- MAST3 (microtubule associated serine/threonine kinase 3)
- RNF126 (ring finger protein 126)
- CD82 (CD82 molecule)
- UPRT (uracil phosphoribosyltransferase homolog)
- ORC3 (origin recognition complex subunit 3)
- CAB39L (calcium binding protein 39 like)
- ONECUT3 (one cut homeobox 3)
- ABCA3 (ATP binding cassette subfamily A member 3)
- PJA1 (praja ring finger ubiquitin ligase 1)
- HLA-C (major histocompatibility complex, class I, C)
- PLEKHO2 (pleckstrin homology domain containing O2)
- BMP4 (bone morphogenetic protein 4)
- JARID2 (jumonji and AT-rich interaction domain containing 2)
- ZNF319 (zinc finger protein 319)
- SNTA1 (syntrophin alpha 1)
- PLEKHJ1 (pleckstrin homology domain containing J1)
- LIME1 (Lck interacting transmembrane adaptor 1)
- B3GNT3 (UDP-GlcNAc:betaGal beta-1,3-N-acetylglucosaminyltransferase 3)
- CDC25B (cell division cycle 25B)
- SERPINE1 (serpin family E member 1)
- GLI4 (GLI family zinc finger 4)
- GNB5 (G protein subunit beta 5)
- LYST (lysosomal trafficking regulator)
- CFAP410 (cilia and flagella associated protein 410)
- STARD4 (StAR related lipid transfer domain containing 4)
- IER3IP1 (immediate early response 3 interacting protein 1)
- SELENOK (selenoprotein K)
- CPEB2 (cytoplasmic polyadenylation element binding protein 2)
- ENOX2 (ecto-NOX disulfide-thiol exchanger 2)
- ZNF268 (zinc finger protein 268)
- ZFP90 (ZFP90 zinc finger protein)
- TPRG1L (tumor protein p63 regulated 1 like)
- MCOLN2 (mucolipin TRP cation channel 2)
- SH2D5 (SH2 domain containing 5)
- PRKAA2 (protein kinase AMP-activated catalytic subunit alpha 2)
- ABITRAM (actin binding transcription modulator)
- PLXNB1 (plexin B1)
- FAAH (fatty acid amide hydrolase)
- CBX7 (chromobox 7)
- RGN (regucalcin)
- ATP6V1F (ATPase H+ transporting V1 subunit F)
- ENTPD7 (ectonucleoside triphosphate diphosphohydrolase 7)
- BBS10 (Bardet-Biedl syndrome 10)
- IFITM3 (interferon induced transmembrane protein 3)
- IRAK2 (interleukin 1 receptor associated kinase 2)
- TJP1 (tight junction protein 1)
- CYP4V2 (cytochrome P450 family 4 subfamily V member 2)
- DUS4L (dihydrouridine synthase 4 like)
- ZBTB44 (zinc finger and BTB domain containing 44)
- FAM234B (family with sequence similarity 234 member B)
- SLC16A6 (solute carrier family 16 member 6)

Down-regulated or lower (145):
- FN1 (fibronectin 1)
- CYP24A1 (cytochrome P450 family 24 subfamily A member 1)
- FIZ1 (FLT3 interacting zinc finger 1)
- ABCD4 (ATP binding cassette subfamily D member 4)
- CAPN6 (calpain 6)
- KLK6 (kallikrein related peptidase 6)
- ARHGEF19 (Rho guanine nucleotide exchange factor 19)
- ARL16 (ARF like GTPase 16)
- DOCK3 (dedicator of cytokinesis 3)
- DHRS3 (dehydrogenase/reductase 3)
- CEP68 (centrosomal protein 68)
- FBXO44 (F-box protein 44)
- TMEM67 (transmembrane protein 67)
- WSB1 (WD repeat and SOCS box containing 1)
- UBAP1 (ubiquitin associated protein 1)
- OSBPL1A (oxysterol binding protein like 1A)
- ADAMTS7 (ADAM metallopeptidase with thrombospondin type 1 motif 7)
- EIF5A2 (eukaryotic translation initiation factor 5A2)
- AZGP1 (alpha-2-glycoprotein 1, zinc-binding)
- ROR1 (ROR family WNT receptor 1)
- ZNF341 (zinc finger protein 341)
- RNF145 (ring finger protein 145)
- NEIL3 (nei like DNA glycosylase 3)
- FBXO34 (F-box protein 34)
- IMMT (inner membrane mitochondrial protein)
- HPS1 (HPS1 biogenesis of lysosomal organelles complex 3 subunit 1)
- MTPAP (mitochondrial poly(A) polymerase)
- LINGO1 (leucine rich repeat and Ig domain containing 1)
- TXNL4B (thioredoxin like 4B)
- LANCL3 (LanC like family member 3)
- IFFO1 (intermediate filament family orphan 1)
- METAP2 (methionyl aminopeptidase 2)
- RAC3 (Rac family small GTPase 3)
- FKBP1A (FKBP prolyl isomerase 1A)
- CRTC3 (CREB regulated transcription coactivator 3)
- IGFN1 (immunoglobulin like and fibronectin type III domain containing 1)
- HAS3 (hyaluronan synthase 3)
- ASB13 (ankyrin repeat and SOCS box containing 13)
- CTSB (cathepsin B)
- TLE1 (TLE family member 1, transcriptional corepressor)
- ZNF584 (zinc finger protein 584)
- BCAM (basal cell adhesion molecule (Lutheran blood group))
- HAL (histidine ammonia-lyase)
- ZSCAN25 (zinc finger and SCAN domain containing 25)
- EYS (EGF-like photoreceptor maintenance factor)
- TNNC2 (troponin C2, fast skeletal type)
- CD58 (CD58 molecule)
- B2M (beta-2-microglobulin)
- IGFBP6 (insulin like growth factor binding protein 6)
- SBSN (suprabasin)
- TNFRSF1A (TNF receptor superfamily member 1A)
- TXNDC16 (thioredoxin domain containing 16)
- DNAH12 (dynein axonemal heavy chain 12)
- RDH10 (retinol dehydrogenase 10)
- FAM124A (family with sequence similarity 124 member A)
- KCTD17 (potassium channel tetramerization domain containing 17)
- VSIR (V-set immunoregulatory receptor)
- IGF1R (insulin like growth factor 1 receptor)
- RASSF3 (Ras association domain family member 3)
- SIRT3 (sirtuin 3)
- BNIP2 (BCL2 interacting protein 2)
- HNRNPU (heterogeneous nuclear ribonucleoprotein U)
- NECAB3 (N-terminal EF-hand calcium binding protein 3)
- MT2A (metallothionein 2A)
- ELF3 (E74 like ETS transcription factor 3)
- TINAGL1 (tubulointerstitial nephritis antigen like 1)
- ZNF580 (zinc finger protein 580)
- NRBF2 (nuclear receptor binding factor 2)
- JPT1 (Jupiter microtubule associated homolog 1)
- TSLIG1 (tRNA splicing ligase complex subunit 1)
- ZNF250 (zinc finger protein 250)
- CDC26 (cell division cycle 26)
- ZNF624 (zinc finger protein 624)
- SLC45A4 (solute carrier family 45 member 4)
- MAFF (MAF bZIP transcription factor F)
- DOLK (dolichol kinase)
- NAA38 (N-alpha-acetyltransferase 38, NatC auxiliary subunit)
- SHANK2 (SH3 and multiple ankyrin repeat domains 2)
- KLK7 (kallikrein related peptidase 7)
- ABHD13 (abhydrolase domain containing 13)
- CTSV (cathepsin V)
- CPA4 (carboxypeptidase A4)
- TBC1D16 (TBC1 domain family member 16)
- CLOCK (clock circadian regulator)
- EEPD1 (endonuclease/exonuclease/phosphatase family domain containing 1)
- PLIN2 (perilipin 2)
- DOP1A (DOP1 leucine zipper like protein A)
- HINT1 (histidine triad nucleotide binding protein 1)
- TPM4 (tropomyosin 4)
- NRIP1 (nuclear receptor interacting protein 1)
- MINDY4 (MINDY lysine 48 deubiquitinase 4)
- ZNF484 (zinc finger protein 484)
- CHTF8 (chromosome transmission fidelity factor 8)
- WDR90 (WD repeat domain 90)
- MT1X (metallothionein 1X)
- ESAM (endothelial cell adhesion molecule)
- SAT2 (spermidine/spermine N1-acetyltransferase family member 2)
- TMBIM6 (transmembrane BAX inhibitor motif containing 6)
- ZNF445 (zinc finger protein 445)
- SERF2 (small EDRK-rich factor 2)
- MT1E (metallothionein 1E)
- ERP29 (endoplasmic reticulum protein 29)
- DENND3 (DENN domain containing 3)
- CILP2 (cartilage intermediate layer protein 2)
- H3C1 (H3 clustered histone 1)
- PPARD (peroxisome proliferator activated receptor delta)
- SON (SON DNA and RNA binding protein)
- IFI30 (IFI30 lysosomal thiol reductase)
- PRR5 (proline rich 5)
- H1-2 (H1.2 linker histone, cluster member)
- OSER1 (oxidative stress responsive serine rich 1)
- SIPA1L2 (signal induced proliferation associated 1 like 2)
- CTNNAL1 (catenin alpha like 1)
- PHPT1 (phosphohistidine phosphatase 1)
- ENPP1 (ectonucleotide pyrophosphatase/phosphodiesterase 1)
- PREX1 (phosphatidylinositol-3,4,5-trisphosphate dependent Rac exchange factor 1)
- SLC39A11 (solute carrier family 39 member 11)
- ZBTB6 (zinc finger and BTB domain containing 6)
- MIEF2 (mitochondrial elongation factor 2)
- MKS1 (MKS transition zone complex subunit 1)
- PUM1 (pumilio RNA binding family member 1)
- LTBP3 (latent transforming growth factor beta binding protein 3)
- ZNF205 (zinc finger protein 205)
- ZNF449 (zinc finger protein 449)
- MGMT (O-6-methylguanine-DNA methyltransferase)
- RHBDD1 (rhomboid domain containing 1)
- NEK2 (NIMA related kinase 2)
- SCNN1A (sodium channel epithelial 1 subunit alpha)
- TRAFD1 (TRAF-type zinc finger domain containing 1)
- THAP3 (THAP domain containing 3)
- DESI1 (desumoylating isopeptidase 1)
- GPRC5A (G protein-coupled receptor class C group 5 member A)
- KMT2B (lysine methyltransferase 2B)
- RUFY3 (RUN and FYVE domain containing 3)
- PRR3 (proline rich 3)
- MIIP (migration and invasion inhibitory protein)
- HSBP1 (heat shock factor binding protein 1)
- ALPK3 (alpha kinase 3)
- ZFP64 (ZFP64 zinc finger protein)
- ZSWIM9 (zinc finger SWIM-type containing 9)
- TP73 (tumor protein p73)
- RPL37 (ribosomal protein L37)
- ANKRD22 (ankyrin repeat domain 22)
- TEDC2 (tubulin epsilon and delta complex 2)
- GRAMD2B (GRAM domain containing 2B)

Gene list: RH00511
